Gene set: Nelavl Hits-Clip Alzheimer Disease GSE53695 1
Species: Homo sapiens
Database: Enrichr library RNAseq Automatic GEO Signatures Human
Study: GSE53695
Set type: genes differentially expressed between conditions of a GEO RNA-seq study

Up-regulated or higher (250):
CRLF3, NUDT16L1, CFAP251, CUEDC1, USP4, BMS1, RPS7, RUVBL2, ST3GAL2, RP11-15G8.1, KDM6A, AMT, QSOX1, ZNF510, STC1, TMEM44, NUP43, TMEM182, SPTBN2, NBAS, SCN1B, FAM227A, TUBG1, ZNF843, BICDL1,
SLC30A3, ARHGEF28, FADS2, TFIP11, TFE3, ADH4, GNB2, EREG, PHF20L1, MED12, VPS13D, SBF1, PAK4, JRK, STEEP1, ILKAP, GPR157, POLR1B, ASPSCR1, WDPCP, EML1, NEDD9, CSPP1, SBSPON, NBEAP1,
TXN, GPSM2, XYLB, EIF2S2, TKFC, TRMT10B, KHDC4, ANKRD20A5P, TBL1X, MED10, ADCY6, ALS2, CHDH, PSMD6, GTPBP3, PAQR5, ATG13, GDPD1, FCHSD1, HPS4, SEPTIN7P2, RARS2, ADCY3, SKP2, GOT1,
FIBP, SEZ6L2, TRIM14, TRAF3IP3, AUH, GUSBP1, MRPL52, ACP3, BSDC1, FCRL5, FHIT, CDKN1A, ACACA, CD34, ADAMTS16, JAKMIP3, ANKRD16, CAPRIN2, CHEK2, SLF1, PGS1, DPH1, DCTN2, PCDHA5, TRAF3IP2,
THAP2, FLOT1, ANKRD20A3P, FGF2, CATSPERG, ZNF587B, RP5-994D16.11, DNAJC12, ZXDC, PPIB, ODF2, ARRB2, DDX21, CACNA1B, ZNF337, CHGB, MYO19, ZFYVE28, SRPRA, PROSER1, TAF4, GARRE1, CKMT1B, MOGAT3, SRP68,
ADAMTS9, CDH18, CASP8, SLC68A1, CDIP1, COX10, BCL10, PLD3, RECQL5, IL10, ABCD4, LUC7L, AC005154.7, IL10RB, TVP23C, ARSG, TMEM218, ISOC1, NFE2L2, ALDOA, GALNT17, SPTAN1, DHX29, AP4B1, BLTP2,
KRI1, SLC28A2, TTYH1, HAS2, ACP6, ARSK, NPY6RP, BET1, NBPF12, CYBC1, KRT15, CELF3, MEIOC, ATF4, GNL1, DIS3L, PPP1R27, MBNL3, STARD8, CDC6, ARL17A, NWD2, CHRM5, PXMP4, STRADA,
NDUFAF6, RP11-47I22.4, AKTIP, DUSP18, ZFP64, TNIP1, ELMO2, ALG10, RP11-288K12.1, JDP2, RP11-10O17.1, ZNF566, ABHD11, TARS1, SLC37A2, GREM2, MED26, CWC22, DPY19L2P1, PNO1, CFAP54, SCRG1, ANKRD45, TASP1, SCIMP,
PRKAR1B, VWC2L, TRAPPC3L, HYDIN, ZNF440, VRK3, ATP6V0E2, MEMO1, SOWAHC, PARN, DIPK2B, SCPEP1, MSR1, PLPP5, CICP27, CYSLTR1, IARS2, BUD23, SCLT1, CHD3, FKBP14, PAXIP1, TMEM80, PPIP5K1, NOP9,
PLEKHJ1, MED24, B3GALT5, PRPF8, ZNF251, LLPH, CEACAM5, AP5Z1, CASP8AP2, IGFL4, NHS, EIF3K, RPL23AP82, HTN3, MCOLN2, TPH2, TATDN3, CDK5RAP3, PYGB, JMJD1C, FCHO2, ABCC6, KCNJ13, MAK, ABCC1

Down-regulated or lower (250):
MRPS17, RGR, GLUL, ZBTB39, HACL1, RAC1P2, RER1, NUDT15, ARHGAP42P5, NPIPB3, ACVRL1, STARD7, GSN, USP13, HLA-DOA, AKT1S1, ROCK1P1, ALG6, LTBR, KLB, NCK1, ID4, SLC22A5, SMIM10L2B, CFAP221,
PPP2R2B, MAML2, ADGRE5, HAP1, ITM2A, STAT2, PPIL2, LRRC37A16P, PTPRF, EGLN1, SETD3, TAPBP, GABRG3, PPP5D1P, FAM174B, HAUS6, TXK, PNMA1, IER2, FAM91A1, SLC25A24, RP11-536C10.3, ADCYAP1, CLPTM1L, TBK1,
CRPPA, TTPAL, FAM227B, TRIB2, TRAF3, EDEM1, C9orf85, HNMT, RPL17, ATP1B2, AZIN1, PLPP6, CDR2L, FAM9C, ENTPD1, CDK2AP1, PARP1, ZNRF3, DYNC1LI2, RABGEF1, TMA7, RP11-797H7.1, ISCU, UQCRH, CCDC71L,
OLA1P3, RSPH14, DNAJB11, DMAC2, PITHD1, VAX1, TRAK2, RBM11, ITIH5, NSMAF, VPS52, FAM168A, SRSF6, LHFPL6, TSEN2, GORAB, C5orf22, SPINT2, PREX1, SLC9A2, COMMD10, ASAH2B, TBC1D8, NCCRP1, LYSMD4,
CTD-3145H4.1, APMAP, MRPS28, SEPSECS, PGBD2, RFX5, TCFL5, SAP30, DNAJC25-GNG10, DUSP6, NOTCH2, MFAP1, TMEM255A, CCDC50, PDE8B, GCLC, PURB, CASK, GRK5, E2F3, SLC2A3, SNX2, CLTA, SLFN5, ATPSCKMT,
LBH, AC109486.1, FRMD3, LYRM1, SLC66A2, SLK, BRI3, AKIRIN1, TLR3, TRAPPC11, DACT1, GHR, TMEM9B, PDSS2, MCPH1, PAFAH1B2, NECTIN3, PALS2, EPM2A, RP11-619A10.1, NET1, MAF, SPP1, LPAL2, PCDHB12,
ZNF813, ATP5MC3, SLC8A3, ASAP2, NBPF11, RHOB, GTF2H2C, PCP4L1, CTBP2, TAC1, TM9SF4, LRFN2, STIM2, QDPR, NHEJ1, SLC13A3, CMPK1, PCBP1, CALCRL, SGPL1, ERAP2, TPM3, PRR5L, C6orf132, ID2,
SET, FAM120C, SRPRB, CBX4, RP11-80H18.3, BMS1P9, LARGE1, PLCXD1, BMP7, KCNMB2, ZNF670, PAM, NCR3LG1, DRC8, CXCL5, EIF2B1, SAMM50, RBMS2, NDUFAF5, FIP1L1, UBE3C, TMEM62, RAB15, POLDIP2, LINC00680,
ARMCX2, RP11-473P24.2, RGS7, SGTB, UBXN7, MTPAP, ZNF624, MAGED2, CA2, LDLRAD4, VN1R83P, THBS2, MTURN, SLC25A17, RNF2, ABC7-42404400C24.1, RMI1, EPAS1, IGF2, OTUD6B, PCDHB16, ZDHHC3, DENND5A, AC008522.1, LASP1NB,
GUSBP3, KCNS3, RAB31, IFIT2, SUMF1, NBPF20, RPS19BP1, SLC4A4, ZCCHC7, AXL, RP11-307L3.2, RIPPLY2, ZNF649, MAS1, SNX19, CARM1, GRAMD1C, MDC1, MYNN, FUCA2, UST, MTRNR2L12, P2RY12, IFI44L, SAT1
